Gene list: CPC006 MCF7 24H-promazine hydrochloride-10.0
Species: Homo sapiens
Database: Enrichr library LINCS L1000 Chem Pert
Set type: genes differentially expressed after treatment with a drug or compound
Resource: https://clue.io/

Up-regulated or higher (35):
ADH5 AKAP9 AKR1C3 AMACR ANKRA2 ARHGAP28 ATRAID BATF BHLHE40 BLCAP C2CD2L CA12 CARMIL1 CBFA2T2 CDC20 CDHR1 CDK5RAP3 CLCN7 CLTA CPNE6 DSG2 ELMO2 EPS8L2 FAIM GMNN
HMOX1 HTR5A KIF5B LINC00574 NAXD PLEKHH3 PTPRC RAC2 SH3BP5 SYK

Down-regulated or lower (10):
- ADGRG1 (adhesion G protein-coupled receptor G1)
- AGXT (alanine--glyoxylate aminotransferase)
- BABAM2 (BRISC and BRCA1 A complex member 2)
- CD6 (CD6 molecule)
- CD7 (CD7 molecule)
- IQGAP1 (IQ motif containing GTPase activating protein 1)
- KRIT1 (KRIT1 ankyrin repeat containing)
- PAK4 (p21 (RAC1) activated kinase 4)
- PIN1 (peptidylprolyl cis/trans isomerase, NIMA-interacting 1)
- WASHC3 (WASH complex subunit 3)
